Gene set: AE-71-CB15_10uM
Species: Homo sapiens
Database: Harmonizome dataset NIBR DRUG-seq U2OS MoA Box Gene Expression Profiles
Description: Dose=10uM, Ubenimex, Membrane Alanine Aminopeptidase (Aminopeptidase N) Inhibitors;Leukotriene A4 Hydrolase Inhibitors targeting ANPEP, LTA4H, LAP3 (Novartis, 72172)
Link: https://pubchem.ncbi.nlm.nih.gov/compound/72172
Set type: drug perturbation
Association: gene-drug perturbation associations by differential expression of gene following drug perturbation
Measurement: gene expression by RNA-seq

Increased expression (12):
S100A10, APOBEC3A_B, AMIGO2, TRIP10, SRCIN1, MTHFD1, XAGE1A, TERT, RPS29, BEST1, KCTD15, IER5L

Decreased expression (964):
SYNGR2, AP2A1, ACADVL, APH1A, ZWINT, FBXW5, GDI2, PDZD11, METRN, BCL7B, HDAC3, WBP11, MXD3, AURKAIP1, MAP2K2, CAMK1, NUP188, PARD6G, NDRG1, VARS2, SUV39H1, PRCC, SLC39A9, RAVER1, POLE3,
CYSTM1, RTL8A, CTDNEP1, CDKN2C, PDAP1, EIF2D, HNRNPD, MRPL45, CPNE2, DDX39B, SNAP47, SHMT2, PSPC1, EXOSC6, TLN1, IMPDH1, GOLT1A, RITA1, TUBB2B, SREBF2, LTAP1, SLC10A3, ALKBH5, DRG2, NME6,
N4BP1, DTYMK, KDM1A, CCHCR1, ARPIN-AP3S2, FNTA, FOXP1, LDHA, BEX2, HAGHL, QRICH1, HDAC11, SFXN3, PTPN21, IDH2, RNF26, FANCE, OTUD5, GNB1L, FAM114A1, B9D1, OSBP, SLC25A1, RABIF, IWS1,
RNF24, BCL2L11, STN1, TMEM134, NIBAN2, UBE2A, RFC2, PYCR2, PIGS, MGAT5, VDAC2, GLIPR2, ILF3, ELAVL1, RBM38, ZDHHC12, VMA12, ERH, INTS5, JMJD7-PLA2G4B, HTRA2, FOXP4, LRRC42, DCTN4, KIAA2013,
MAGEB2, FJX1, INTS9, CDKN1B, KIFC3, ITFG2, MED20, SLC35A5, AP4M1, DNAAF5, RNF220, IL10RB, SCAP, USP11, FIBCD1, TSSC4, MYH9, UBAP2, RBM19, MOB2, DPM3, NCS1, TACR1, FAABTP, KCNN4,
ROGDI, PPP4R3A, SAMD11, PGM1, TUSC1, PEMT, MKS1, SYNJ2, GGA2, HPCAL1, ALG3, SLC75A1, MCC, CTNND1, TOM1, NCOA1, CHPF, LAGE3, KHDRBS3, MOSMO, ANKRD11, CENPB, PPP1R35, TFDP1, RNF44,
PCBP4, PRDM2, NSMCE3, RAPGEF1, ZNF511, MTFMT, MICAL2, NEDD8, ACTL6A, RBM4B, PTPN14, GALNS, RNF167, HAUS2, CASK, CINP, TMEM18, SEC22C, UTP11, PRKCSH, NFKBIB, BMPR2, STK25, MZT2B, SLC25A21,
TRO, ABHD16A, PCGF3, EIF4G1, CPT2, NFS1, PRKD2, ARL16, TSPO, TLE3, TMEM43, CMTM3, MAP4K4, SSH1, TSR2, NADSYN1, CHMP7, IFI30, TSC1, MSRB3, STAT3, RAD51, AVPI1, TOM1L2, SLC2A10,
SLC41A3, TAPBP, TBC1D20, AHNAK2, TMEM222, CCDC167, SLC35E1, CLASRP, EMP3, UBFD1, FAM110A, DDA1, SCAF4, OTUB1, UGDH, GOLGA7, BAD, IMPA2, ITPA, TMSB4X, AP1B1, SCYL3, TBC1D14, TMEM9B, ENSA,
ARHGEF1, FLAD1, BCL10, AEBP1, ASCC1, PLPP4, NFIB, AP2M1, NCAM1, TRAPPC6A, GDNF, TXNL4B, ST3GAL2, SEPHS2, PRMT2IP, SPRYD4, LINC02762, PMEPA1, HLA-E, SSB, TOR1A, VKORC1L1, CDKN2D, KLHL18, CAPZA2,
SLC25A10, METAP1, RPRD1B, ANAPC11, IFT57, MAGEA11, WWC2, RPS10, HIF1AN, PREB, CDS2, LLGL1, SLC2A8, MECR, DNAJA3, RFX5, CHCHD6, MIURF, NOL3, COG4, DAPK3, DMAC2, PHLDA1, ZNF664, ALAD,
DYNLT3, KHSRP, SMARCD2, HMCES, PFKL, KMT5A, NOMO1, ATP11A, VPS72, NDUFV2, HIRIP3, USP36, PPIL1, CEP76, DCAF11, OSGEP, RABL6, GTF2H2, PRKAG1, ABL1, KIAA0232, STRN, MRI1, MFN1, MRPS11,
MRPS34, FBXO7, RBL1, PIP4K2B, BTRC, EFEMP2, TMEM132A, COMTD1, SRRM5, TTI1, FKBP4, TRIB3, SGTA, HOXC13, TMED4, NUDCD3, EXO5, ZNHIT6, GNPTAB, FKBP2, OSBPL6, ACD, GPANK1, GEMIN7, TBC1D25,
ADCY8, CLSTN3, RXRA, PPY, IFT46, RHOC, UBE4B, GATAD2A, MAFK, ING3, SNRNP25, EIPR1, PEAK1, CLIC4, SRPRB, C9orf85, CDC25B, ETNK2, WDR12, PHB2, WBP1, ECM1, GABARAP, MIEF2, TMEM183A,
PDXK, PRR5L, DBI, RB1, DYNC1H1, EML4, MPP2, DCUN1D2, PPP1R14B, ZNRF1, RHBDD2, ZMYND19, COPS7A, PGLS, VLDLR, AMOTL2, PHF19, RAP1GDS1, EPHB2, MMS19, NCOA3, TCTA, DTD1, AAAS, FUZ,
ZW10, TRIB2, FURIN, SPAST, CHPT1, TARDBP, CHMP6, NPDC1, CUL4B, MAPKAPK3, SMDT1, CD276, COLGALT1, ATG5, NUDT16L1, THG1L, SPECC1, HECTD4, STOM, MAP3K6, ANLN, WDR76, KLC4, PARD3, PPP3CA,
SSTR2, UCK1, TMOD3, ARFGEF2, PHGDH, POTEF, RAB33B, MRPL21, ACIN1, BATF3, CCNK, NR4A1, ARHGEF26, GLYCTK, GOLGA3, POMT2, PPFIBP1, ADIPOR1, SPNS1, MLLT1, PPP6R2, RIPK1, MAN1B1, CTSD, ZNF789,
RAB6A, INTS7, SNAP23, RSU1, ARRDC3, MAF1, HAX1, DCTN2, ARL5B, MRPS27, ANXA3, DIS3L2, TRNAU1AP, SLC12A4, EXOSC5, CIZ1, MOB3B, UNC119, PCBD1, ST20-MTHFS, TPI1, SLC27A5, ABHD14A, REEP4, SLC25A19,
YBX3, HLA-A, CDK4, CHCHD3, NOAZFP, USP40, MAPK6, BTBD10, RBM18, NDEL1, TMEM256, INO80, FHL2, MRGBP, CHCHD5, ALDH4A1, RAB11FIP4, MICALL2, PCYOX1, PARL, DNAJC30, ALDH3B1, HOXC10, IRF2BP2, TESK1,
ACTR1B, JUND, ATP6V0C, ZNF71, VAV2, TAGLN2, RPSA, PCNT, POU2F1, ZBTB34, PPP3CB, PTMA, ACACA, TOMM20, CSTF2T, PPP4C, EEPD1, PCNX2, GANAB, MSH2, CCDC71, SELENOH, DGCR6L, UBE2F, RPN1,
YBX1, TSEN2, MARCKSL1, PLXNA3, MAGEA4, CCDC74B, SDHAF1, VPS35L, SPHK1, PANK3, RTL10, SNRPB, AAMP, CPTP, HILPDA, OAT, USP39, MTPN, ZNF428, AIFM1, LANCL1, CDPF1, AP3S1, CYCS, DDX54,
DHRS2, TEAD3, HELZ, ETV6, CCDC124, ZNF697, UXT, ADD3, TAOK1, MVK, TGFBRAP1, DBT, DOCK6, SDK1, CYB5R3, ABCB9, CSRNP1, PIGH, BOD1, SERF2, CIAO1, ADORA1, ITPK1, TTPAL, ARG2,
DUSP8, MICAL3, RNPS1, SART1, STAG2, PYGB, CRKL, MDN1, TINF2, FAM168A, EEF1AKMT4, PITRM1, BAK1, UBE2N, ABT1, CCDC97, REXO2, CBR4, BIRC5, LY6E, ZBTB42, FBXW7, CENPM, FBXO42, RAB38,
RRS1, ZNF599, SYAP1, LOC112694756, RETREG2, TSNAX, CTU2, B3GALNT2, UBALD2, NFASC, MYCBP2, B4GALT7, SUPT16H, GTF2F1, TRIM25, TXN2, BCAT1, EIF2B3, HMGA2, WIPI1, SLC16A1, RAB34, REXO4, MEAF6, RHBDF2,
TRMU, FAAP100, MRPS2, PSMD8, MEAK7, DDX1, FEM1C, CPNE3, BORCS6, ANP32E, MFHAS1, SMURF1, TUBB, DLC1, ITPKA, CXCL14, CLTA, SMPD4, CCDC117, CAMK2D, TSPAN5, ZIM3, INPP5D, WDR45, RPS19BP1,
ERCC6L, YPEL3, C12orf43, HNRNPAB, TP53INP2, TIMM13, LSM2, TMEM106C, VPS26B, MEX3A, FBXO45, RPL10L, PACSIN3, FES, LMBR1, EEF2, BMERB1, TJP1, PIGN, ASF1B, EEF2KMT, RAB11FIP3, CHAF1A, MED27, SEC14L2,
NFE2L1, TMEM205, ENHO, CTDP1, TUFT1, PTAR1, INPP5F, MAGEA12, MDP1, ZNF652, ZNF827, TUT4, CDC42SE1, MRPS18A, TDRD3, NPPB, KLHDC8B, INO80E, TMEM238, LTO1, CSRP2, TSLIG3C, EHMT2, MRPL37, SMC3,
EFNA4, SEMA4B, SSR2, PPP4R3B, CHAMP1, TMEM245, RPL10A, CMC4, ATIC, NUMA1, LSM4, MUL1, PBX3, NAIF1, CEP85, ENTPD4, LOC102724023, PITPNM1, TYMS, CDC42, CARD16, ELMO2, MISP, BPNT1, KMT2A,
GLI3, CERCAM, PNPLA2, MAP2K3, DHRS13, IGHMBP2, HNRNPH2, PJA1, SMAD6, TPMT, JARID2, AFMID, VHL, ERI3, RRM1, AKR7A2, PLEKHG4, WDR3, ARHGEF19, PARP12, CARM1, TBP, RAD17, ILK, SLC25A11,
SMC5, WIPF2, NPC1, NT5C3B, SMIM29, TMX2, KLHL2, SEC31A, SC5D, ITSN1, COX8A, PODNL1, NDUFB2, PAK4, EZR, NME7, GUK1, ID1, PGAM4, MAD1L1, PRRC2A, ABI1, ELOVL6, SART3, RSL24D1,
ARPC2, C19orf33, CRADD, LGALSL, ZNF211, KPNA6, C6orf15, ST13, RPS6KA3, NAA40, MORN2, GSTM4, RNF126, KCTD13, THTPA, XAGE5, EHBP1L1, CCDC127, TCF7L1, TFIP11, KRT15, MRPS35, MEPCE, INAFM1, TPX2,
TMEM51, CDC42BPB, TUBA4A, AACS, IQSEC2, ABHD17B, MRAS, VPS16, DDAH2, SIRT6, SLC19A1, PARP14, MELTF, ILRUN, COMMD7, DOCK1, NRBF2, GPN3, ABHD4, DPCD, WDFY1, SHARPIN, EMD, POLR1A, MROH1,
ATOX1, COQ8A, STIM1, EPHB3, NME4, KIF17, PACS1, FBXO25, PLEKHA3, SERTAD3, DMXL1, SHKBP1, ERRFI1, EIF4A3, SNX24, CDK5R1, LGI2, MINK1, ARID4B, SNN, CSRNP2, KYAT3, HMGXB3, BKGD, AP5Z1,
SEC14L3, RNF217, FARSA, MANF, NBDY, ARF3, PARD6B, RAB40C, SYNJ2BP, COMMD5, SCD, HACD2, P3H3, TAF12, CARD10, MFSD12, AGTRAP, EIF3B, CAB39, GNPDA2, LIME1, EIF4G3, PPP1R18, HERC2, PLAT,
CALD1, SRXN1, TSPAN4, TRAK1, AFF4, QPRT, HDAC8, PHF10, ALG2, NSD3, KDSR, MAST4, SLC4A2, TP53I13, CNPY3, HENMT1, SMAD3, RYR1, NECAB2, LOXL1, PRPF40B, COQ7, EGFL7, POLE, ZNF787,
PERP, RHOU, INIP, LZIC, TK1, APP, SLC29A3, ZKSCAN2, TMEM263, FLYWCH2, WRNIP1, RPLP1, TMEM70, YAF2, TEDC1, KCNAB2, SAE1, LRP12, BABAM1, TRA2A, C19orf53, SPTB, TRNP1, DOLK, BCL2L13,
WDR13, AK4, WWP2, OSGIN2, WDFY3, ZDHHC11B, SYTL1, TMEM74B, GPX1, TERF2IP, MTUS1, LRRC41, MANBA, LRRC3, APBB3, KIAA1671, UBE2I, DCLRE1C, DHX16, ZDHHC16, USP25, E2F7, TPCN2, CDC37L1, INPP5A,
MICA, LMTK2, ZBED1, TBCE, RPL13A, SMIM19, HIRA, HCCS, RTF2, RECQL5, PMS2, PACS2, SERINC1, MAB21L4, UBR5, NANOS3, CSNK1A1, ZC3H4, GSN, ZSCAN18, ZBED8L, ERV3-1, SPARC, CDC45, NBR1,
SPOPL, PXDN, ST6GALNAC6, RNASEH1, MAGEA3, KHDC1, KPTN, ZNF28, MRPL14, RBM12, A1BG, WNT11, TP53I11, ABHD17C
